Gene list: CPC008 VCAP 24H-tl hras24 brd-k93060291-10.0
Species: Homo sapiens
Database: Enrichr library LINCS L1000 Chem Pert
Set type: genes differentially expressed after treatment with a drug or compound
Resource: https://clue.io/

Up-regulated or higher (81):
AASS, ACAA2, ACVR1B, ADAM23, ADCK2, ADGRG1, ADSL, ALX3, AMZ2, ANGPT2, AOX1, AP3S2, APEX1, ARHGAP35, ARHGEF3, ASMTL, ASPH, ASPN, ATP2B2, BAX, BECN1, BIRC5, BTBD7, CBX3, CCDC6,
CD163, CD3E, CEP85, CEP97, CLCNKB, CLEC16A, COG4, CRB1, CRY2, CXCL10, CXCL11, DERA, DHRS3, DNAJC9, DOCK9, EAPP, EXOG, FGA, FGFR3, GZMK, HDGFL3, HGD, IFT20, IFT81, IKZF1,
IL16, KAT6A, KERA, KIAA0509, KLHL21, KNG1, LAMC3, LDLRAP1, LRFN4, LTF, MAN2B1, MYBL2, MYCBP, NALF2, NPAS2, NRIP3, OGT, PARP2, PLSCR2, PMS2P3, POLD4, PRG4, PSMA7, PTK2B, SPINK2,
SQLE, SYNGR3, TANK, TMEM258, URI1, ZNF10

Down-regulated or lower (63):
CLEC1B CPNE3 CD4 HFE DMWD LILRB3 CD63 RETREG2 AAK1 ZXDC ARHGEF18 FAXDC2 ZSWIM1 TRAM2 RB1 ATP2B3 BTD ZSCAN5A L1CAM FTSJ1 CD19 PSME1 ALDOA SPTAN1 RASA1
ANO10 NR2F6 APAF1 ZNF862 EPOR IL22RA1 CMPK1 EYA2 ZSCAN2 AQP9 LOX CCL18 ZSCAN18 METRN ZWILCH MAMLD1 ALDH7A1 RRAGA CNOT4 HNRNPA3 RAI14 APBA1 CLOCK ALDH9A1 ZNF83
NOP14-AS1 TLCD3A ESRRB PROM1 TEAD3 ZXDB NFIB BAX SMC3 ANK2 ZWINT AFF1 ADAM28
